# Genes Associated With Decreased H3K27ac Signals In HD Patients Vs Control PMID30811995

Organism: Homo sapiens
Source: Enrichr library HDSigDB Human 2021
Set type: gene signatures collected for Huntington's disease research
Resource: https://www.hdinhd.org/

Genes (55):
- ARRDC3 (arrestin domain containing 3)
- BACE1 (beta-secretase 1)
- BCL11B (BCL11 transcription factor B)
- BMI1 (BMI1 proto-oncogene, polycomb ring finger)
- CDK6 (cyclin dependent kinase 6)
- CLIC3 (CLIC family member 3)
- CNTN2 (contactin 2)
- COMMD3-BMI1 (COMMD3-BMI1 readthrough)
- CPB2 (carboxypeptidase B2)
- DMRT2 (doublesex and mab-3 related transcription factor 2)
- DTNB (dystrobrevin beta)
- EFNB2 (ephrin B2)
- FBXO7 (F-box protein 7)
- GLCCI1 (glucocorticoid induced 1)
- GNG7 (G protein subunit gamma 7)
- GRIN2A (glutamate ionotropic receptor NMDA type subunit 2A)
- HIVEP2 (HIVEP zinc finger 2)
- HNRNPA3 (heterogeneous nuclear ribonucleoprotein A3)
- KLHL6 (kelch like family member 6)
- LIN54 (lin-54 DREAM MuvB core complex component)
- LPXN (leupaxin)
- LRIG2 (leucine rich repeats and immunoglobulin like domains 2)
- LRRTM3 (leucine rich repeat transmembrane neuronal 3)
- METRN (meteorin, glial cell differentiation regulator)
- MIR9-2HG (MIR9-2 host gene)
- NAA11 (N-alpha-acetyltransferase 11, NatA catalytic subunit)
- NIM1K (NIM1 serine/threonine protein kinase)
- NLGN1 (neuroligin 1)
- NLGN4X (neuroligin 4 X-linked)
- NLGN4Y (neuroligin 4 Y-linked)
- NR4A3 (nuclear receptor subfamily 4 group A member 3)
- NUDCD2 (NudC domain containing 2)
- OCSTAMP (osteoclast stimulatory transmembrane protein)
- OTUD7A (OTU deubiquitinase 7A)
- PCNX4 (pecanex 4)
- POU3F3 (POU class 3 homeobox 3)
- PROX1 (prospero homeobox 1)
- PRRC2C (proline rich coiled-coil 2C)
- PTMA (prothymosin alpha)
- PTP4A1 (protein tyrosine phosphatase 4A1)
- RAP2A (RAP2A, member of RAS oncogene family)
- RPS9 (ribosomal protein S9)
- SHF (Src homology 2 domain containing F)
- SLC16A7 (solute carrier family 16 member 7)
- SMYD2 (SET and MYND domain containing 2)
- SOX11 (SRY-box transcription factor 11)
- STMN4 (stathmin 4)
- TAB1 (TGF-beta activated kinase 1 (MAP3K7) binding protein 1)
- TMPO (thymopoietin)
- TNFRSF21 (TNF receptor superfamily member 21)
- TXNL4A (thioredoxin like 4A)
- UBB (ubiquitin B)
- YWHAG (tyrosine 3-monooxygenase/tryptophan 5-monooxygenase activation protein gamma)
- ZBTB10 (zinc finger and BTB domain containing 10)
- ZNF382 (zinc finger protein 382)

Study: PMID:30811995
